# SBI-0640756_NCI-H460

Organism: Homo sapiens
Source: Harmonizome dataset Tahoe Therapeutics Tahoe 100M Perturbation Atlas
Set type: drug perturbation
Association: gene-drug perturbation associations by differential expression of gene following drug perturbation
Measurement: gene expression by RNA-seq

SBI-0640756 perturbation in NCI-H460 cell line (Tahoe Therapeutics)

Increased expression (100):
- HSP90AA1 (heat shock protein 90 alpha family class A member 1)
- VIM (vimentin)
- DST (dystonin)
- RPS3 (ribosomal protein S3)
- RPS12 (ribosomal protein S12)
- RPL37A (ribosomal protein L37a)
- ENO1 (enolase 1)
- RPS6 (ribosomal protein S6)
- SPTBN1 (spectrin beta, non-erythrocytic 1)
- RPL4 (ribosomal protein L4)
- HLA-A (major histocompatibility complex, class I, A)
- EIF1 (eukaryotic translation initiation factor 1)
- RACK1 (receptor for activated C kinase 1)
- SQSTM1 (sequestosome 1)
- RPL31 (ribosomal protein L31)
- DYNC1H1 (dynein cytoplasmic 1 heavy chain 1)
- TBXT (T-box transcription factor T)
- HLA-B (major histocompatibility complex, class I, B)
- PITPNC1 (phosphatidylinositol transfer protein cytoplasmic 1)
- RPL26 (ribosomal protein L26)
- INHBA (inhibin subunit beta A)
- TPT1 (tumor protein, translationally-controlled 1)
- COL4A5 (collagen type IV alpha 5 chain)
- PDLIM5 (PDZ and LIM domain 5)
- COL5A2 (collagen type V alpha 2 chain)
- EEF2 (eukaryotic translation elongation factor 2)
- RPS8 (ribosomal protein S8)
- ATP2B1 (ATPase plasma membrane Ca2+ transporting 1)
- HSP90AB1 (heat shock protein 90 alpha family class B member 1)
- STC1 (stanniocalcin 1)
- CALM1 (calmodulin 1)
- FN1 (fibronectin 1)
- DPP10 (dipeptidyl peptidase like 10)
- RPL12 (ribosomal protein L12)
- SH3KBP1 (SH3 domain containing kinase binding protein 1)
- SERPINE2 (serpin family E member 2)
- SOX4 (SRY-box transcription factor 4)
- LOC112694756 (uncharaterized LOC112694756)
- NCAM1 (neural cell adhesion molecule 1)
- RPLP1 (ribosomal protein lateral stalk subunit P1)
- RPS19 (ribosomal protein S19)
- LDHA (lactate dehydrogenase A)
- APLP2 (amyloid beta precursor like protein 2)
- RPL35A (ribosomal protein L35a)
- SRRM2 (serine/arginine repetitive matrix 2)
- TPI1 (triosephosphate isomerase 1)
- RPL9 (ribosomal protein L9)
- PLEKHA5 (pleckstrin homology domain containing A5)
- P3H2 (prolyl 3-hydroxylase 2)
- RPL37 (ribosomal protein L37)
- ADARB2 (adenosine deaminase RNA specific B2 (inactive))
- CDH13 (cadherin 13)
- AKAP12 (A-kinase anchoring protein 12)
- PDE10A (phosphodiesterase 10A)
- MAP7 (microtubule associated protein 7)
- TIMP1 (TIMP metallopeptidase inhibitor 1)
- INTS6 (integrator complex subunit 6)
- PAPPA2 (pappalysin 2)
- SET (SET nuclear proto-oncogene)
- PRKN (parkin RBR E3 ubiquitin protein ligase)
- NTN4 (netrin 4)
- RGS2 (regulator of G protein signaling 2)
- FTH1 (ferritin heavy chain 1)
- FTL (ferritin light chain)
- DCBLD2 (discoidin, CUB and LCCL domain containing 2)
- ATF4 (activating transcription factor 4)
- RPS27A (ribosomal protein S27a)
- CTSL (cathepsin L)
- TNFRSF19 (TNF receptor superfamily member 19)
- DOCK5 (dedicator of cytokinesis 5)
- ATRX (ATRX chromatin remodeler)
- GLCCI1 (glucocorticoid induced 1)
- PRELID2 (PRELI domain containing 2)
- HNRNPA1 (heterogeneous nuclear ribonucleoprotein A1)
- BZW1 (basic leucine zipper and W2 domains 1)
- RPL18 (ribosomal protein L18)
- NR4A3 (nuclear receptor subfamily 4 group A member 3)
- RPL36 (ribosomal protein L36)
- RBBP6 (RB binding protein 6, ubiquitin ligase)
- BNIP3L (BCL2 interacting protein 3 like)
- RABGEF1 (RAB guanine nucleotide exchange factor 1)
- RSL1D1 (ribosomal L1 domain containing 1)
- RPS2 (ribosomal protein S2)
- ITGA2 (integrin subunit alpha 2)
- RPL35 (ribosomal protein L35)
- HERC4 (HECT and RLD domain containing E3 ubiquitin protein ligase 4)
- GNAS (GNAS complex locus)
- CENPF (centromere protein F)
- PLCB1 (phospholipase C beta 1)
- ARHGAP5 (Rho GTPase activating protein 5)
- PTPN14 (protein tyrosine phosphatase non-receptor type 14)
- RPS13 (ribosomal protein S13)
- RPS27 (ribosomal protein S27)
- CTNND1 (catenin delta 1)
- PM20D1 (peptidase M20 domain containing 1)
- SLC12A2 (solute carrier family 12 member 2)
- ASPH (aspartate beta-hydroxylase)
- RPLP2 (ribosomal protein lateral stalk subunit P2)
- TPM3 (tropomyosin 3)
- LGALS8 (galectin 8)

Decreased expression (100):
- GAPDH (glyceraldehyde-3-phosphate dehydrogenase)
- EFNA5 (ephrin A5)
- NAMPT (nicotinamide phosphoribosyltransferase)
- TRIO (trio Rho guanine nucleotide exchange factor)
- CXCL8 (C-X-C motif chemokine ligand 8)
- PDE4D (phosphodiesterase 4D)
- HSPA5 (heat shock protein family A (Hsp70) member 5)
- CDH11 (cadherin 11)
- FNDC3B (fibronectin type III domain containing 3B)
- GPRC5A (G protein-coupled receptor class C group 5 member A)
- RTN4 (reticulon 4)
- ZC3HAV1 (zinc finger CCCH-type containing, antiviral 1)
- NEK7 (NIMA related kinase 7)
- LIMCH1 (LIM and calponin homology domains 1)
- TXNRD1 (thioredoxin reductase 1)
- SMYD3 (SET and MYND domain containing 3)
- PSD3 (pleckstrin and Sec7 domain containing 3)
- ELL2 (elongation factor for RNA polymerase II 2)
- MDM2 (MDM2 proto-oncogene)
- SPAG9 (sperm associated antigen 9)
- NUFIP2 (nuclear FMR1 interacting protein 2)
- SLC7A11 (solute carrier family 7 member 11)
- AKT3 (AKT serine/threonine kinase 3)
- PDIA3 (protein disulfide isomerase family A member 3)
- SLC2A3 (solute carrier family 2 member 3)
- POLR2A (RNA polymerase II subunit A)
- DIAPH2 (diaphanous related formin 2)
- SRGAP1 (SLIT-ROBO Rho GTPase activating protein 1)
- PALLD (palladin, cytoskeletal associated protein)
- AGFG1 (ArfGAP with FG repeats 1)
- MGAT5 (alpha-1,6-mannosylglycoprotein 6-beta-N-acetylglucosaminyltransferase)
- ABL2 (ABL proto-oncogene 2, non-receptor tyrosine kinase)
- CYP1B1 (cytochrome P450 family 1 subfamily B member 1)
- SRPK2 (SRSF protein kinase 2)
- SEMA3A (semaphorin 3A)
- MFF (mitochondrial fission factor)
- MAP4K4 (mitogen-activated protein kinase kinase kinase kinase 4)
- KMT2C (lysine methyltransferase 2C)
- PCBP2 (poly(rC) binding protein 2)
- NBAS (NBAS subunit of NRZ tethering complex)
- NCOA7 (nuclear receptor coactivator 7)
- ANXA1 (annexin A1)
- PTK2 (protein tyrosine kinase 2)
- PABPC1 (poly(A) binding protein cytoplasmic 1)
- KDM6A (lysine demethylase 6A)
- RPS6KC1 (ribosomal protein S6 kinase C1)
- OLA1 (Obg like ATPase 1)
- RICTOR (RPTOR independent companion of MTOR complex 2)
- RAB1A (RAB1A, member RAS oncogene family)
- ARID2 (AT-rich interaction domain 2)
- ATP13A3 (ATPase 13A3)
- USP3 (ubiquitin specific peptidase 3)
- GNGT1 (G protein subunit gamma transducin 1)
- SOD2 (superoxide dismutase 2)
- CNOT1 (CCR4-NOT transcription complex subunit 1)
- WDR43 (WD repeat domain 43)
- UBA6 (ubiquitin like modifier activating enzyme 6)
- PUM2 (pumilio RNA binding family member 2)
- NPEPPS (aminopeptidase puromycin sensitive)
- CRIM1 (cysteine rich transmembrane BMP regulator 1)
- FAM13A (family with sequence similarity 13 member A)
- HSPD1 (heat shock protein family D (Hsp60) member 1)
- GOLGA4 (golgin A4)
- SSBP2 (single stranded DNA binding protein 2)
- MCL1 (MCL1 apoptosis regulator, BCL2 family member)
- IL1RAP (interleukin 1 receptor accessory protein)
- HIF1A (hypoxia inducible factor 1 subunit alpha)
- PTGR1 (prostaglandin reductase 1)
- TPD52 (tumor protein D52)
- HSPA9 (heat shock protein family A (Hsp70) member 9)
- COL4A6 (collagen type IV alpha 6 chain)
- CSGALNACT1 (chondroitin sulfate N-acetylgalactosaminyltransferase 1)
- ECT2 (epithelial cell transforming 2)
- GLS2 (glutaminase 2)
- PTEN (phosphatase and tensin homolog)
- RHEB (Ras homolog, mTORC1 binding)
- RAP1B (RAP1B, member of RAS oncogene family)
- PTPRJ (protein tyrosine phosphatase receptor type J)
- UBE2H (ubiquitin conjugating enzyme E2 H)
- KCMF1 (potassium channel modulatory factor 1)
- AGAP1 (ArfGAP with GTPase domain, ankyrin repeat and PH domain 1)
- SLC39A8 (solute carrier family 39 member 8)
- PDIA6 (protein disulfide isomerase family A member 6)
- DHX9 (DExH-box helicase 9)
- RAI1 (retinoic acid induced 1)
- ADAM9 (ADAM metallopeptidase domain 9)
- SLC38A2 (solute carrier family 38 member 2)
- WDFY2 (WD repeat and FYVE domain containing 2)
- RHOA (ras homolog family member A)
- ANKRD28 (ankyrin repeat domain 28)
- MBNL1 (muscleblind like splicing regulator 1)
- LUC7L3 (LUC7 like 3 pre-mRNA splicing factor)
- CD55 (CD55 molecule (Cromer blood group))
- DPY19L1 (dpy-19 like C-mannosyltransferase 1)
- HNRNPU (heterogeneous nuclear ribonucleoprotein U)
- TAOK1 (TAO kinase 1)
- HILPDA (hypoxia inducible lipid droplet associated)
- UBE2D3 (ubiquitin conjugating enzyme E2 D3)
- CAPZA1 (capping actin protein of muscle Z-line subunit alpha 1)
- STARD4 (StAR related lipid transfer domain containing 4)
